Organism: Homo sapiens
Source: Enrichr library Aging Perturbations from GEO
Set type: genes differentially expressed between older and younger samples
Resource: http://www.ncbi.nlm.nih.gov/geo/

Up-regulated or higher (290):
RGL1, LMO2, GPX1, COX6B1, TOMM6, CD44, CLEC7A, IRF5, CD52, MAF, AP2A2, STAB1, HIF1A, PMP22, APMAP, OS9, CCL13, CPVL, PECAM1, TPCN1, IFNGR2, DPYD, COTL1, FOS, RBM47,
RAB31, AQP9, EGR1, RNPEP, DCSTAMP, HLA-DQB1, IL1RN, ADCY7, SFXN3, CCL23, MAOA, HLA-C, C3AR1, GLB1, ACTN1, TREM2, GPD1L, TMBIM1, HLX, TIMP2, CDK2AP1, CD81, TNS3, UQCR11, HK3,
SLC7A7, FGL2, CHFR, PTPRE, EFHD2, POMP, GUSB, IDH1, MS4A6A, CITED2, TIGAR, SLC27A3, LAP3, REEP5, CARD9, CHCHD2, LRP10, CFD, TMSB10, ATP5PB, AP1B1, CCR1, FABP5, NECAP2, NDUFA3,
SLC66A2, GSN, TUBA1A, RPS18, CCL3, DOK2, GRN, KLF4, SIDT2, PABPC3, RAMP1, TALDO1, CSF1R, DUSP1, AHCY, QSOX1, BLTP2, TNFRSF1A, MAP3K4, COX5A, GNG10, ENPP2, PDGFC, HLA-DPB1, CNIH1,
CREG1, UGP2, HCK, RPS29, PNPLA6, TGFBI, FBP1, GMIP, BLNK, G6PD, TUBB6, CD93, S100A6, GNPDA1, RNH1, AP2M1, LPL, IER5, PPM1F, AMPD2, HEXB, RPS9, NPTN, PTGS1, HLA-DRB4,
GYG1, AQP3, RGS2, ADAM12, ADAM9, PEA15, SDC2, TMSB4X, CD1C, RTN4, PPT1, LAPTM4A, UBE2V1, FCER1G, CORO1B, IGFLR1, TNIP1, APOC1, ATP6AP1, CD59, HEXA, FCGRT, DSE, RBPJ, PLA2G7,
HLA-DRB6, SQOR, PRCP, CAPG, CTSA, TMEM176B, TRIB1, NOMO2, VAMP8, GSTO1, HSPB1, EEF1A1P9, ECHS1, GAS6, RIN2, FURIN, EGR2, S100A11, ARPC3, CAP1, TKT, CTNNA1, IL10RA, GNS, FN1,
CLEC10A, NDUFA1, TBXAS1, CHST15, ATP6V0D1, EVL, MAP1S, NDUFA13, LIMS1, CCL22, IL1R2, PACSIN2, CD33, TFRC, DAPK1, TSPO, ZCCHC2, RNASE1, S100A4, TCIRG1, OAZ1, PNRC1, TNF, MS4A4A, RGS19,
SPINT2, NCKAP1L, FABP4, MYO1F, CSF2RB, FGR, CD63, HSPA1A, RPS27, RPS28, ALDH9A1, LST1, MFSD1, FUCA1, TAX1BP3, TRPV2, DPYSL2, MTCH1, KIAA0930, S100A10, TPT1, SGK1, GLUL, ADAP2, MAPKAPK3,
CD9, GALNT12, ALOX15, C1orf54, EIF3D, PLEKHO2, LOC100133583, NAGPA, HLA-DQA1, SYNGR2, PSAP, CD14, NISCH, CTSH, NFIL3, LY96, TIMP1, PLXNB2, GABARAPL3, RPL39, ANPEP, PDXK, HGSNAT, TMEM9B, AP2S1,
MGAT1, FZD2, PTTG1IP, PITPNA, SLAMF8, BLCAP, ITM2B, PARP12, SPINT1, MAN2B1, ACP5, PLBD1, NPC2, MAFB, MGST2, CD1E, MRC1, BCKDK, QPRT, HSPA1B, ATOX1, RPS26, IER2, GLA, FLVCR2,
BLVRB, CTNNAL1, ACOT7, IER3, JUP, EPS15, TMEM176A, UQCRC1, ARPC1B, PLIN3, FLNA, HADHB, RPS24, BCAP31, ITGB2

Down-regulated or lower (310):
GRB2, HBD, PCLAF, RNF138, RAN, ACTG1, RPS3, PSMB4, VIM, SNHG32, IGK, TARP, HLA-J, RHOH, ADAR, PSMB10, TRMT5, ANXA2P2, SSR4, CLEC4A, CFL1, ATP5F1B, RPL5, ANP32B, RPL17,
MIR1244-3, CCL17, IL4R, CORO1A, ERH, GTF3A, YWHAZ, PALM2AKAP2, IFITM3, ZBTB38, GNB1, RPL13, IMPDH2, HLA-F, PDCD10, PTMAP5, CCL5, TIPARP, CNOT7, RPS7, RPS6, PHB2, RPS15, PSMB8, TUBB,
RHOA, EEF1B2, RPS12, PLAC8, NOP53, ACTB, MCM2, PSMA5, C1QB, DHRS2, IGLV2-23, ISG20, ARL4C, RPS5, RPL19, POU2AF1, LGALS3, CYFIP2, ATF4, SNRPB, HBB, CTSC, RPL13AP6, SINHCAF, CTSS,
HDAC1, HOMER2, IL32, FDFT1, F13A1, HOPX, PSME1, GYPC, RPL28, BTG1, NKG7, RPLP0, RPL35, RPL30, ISG15, GPNMB, CCR7, PPIA, TRBC1, RPL3, ZBED1, EIF4A2, CD2, ARF1, RPL8,
TRGC2, MARCKSL1, C1QA, CKS2, HNRNPC, SOD1, MX1, TRMT112, CSTA, RPL14, SLC38A1, BTF3, FTL, RPS8, TRAC, RRM2, TBCA, IL2RB, ARPC5, COX7B, PLP2, H3P6, TRAJ17, HLA-G, RPL21,
RPL13A, CD37, CLC, LGMN, ENO1, CD79B, BASP1, CYTIP, CXCR4, STAT1, PIM1, RPS19, CTSW, RRS1, CD1B, ZWINT, RPL11, TYMS, MCM6, FNDC3B, INSIG1, LCP1, IGHG1, FSCN1, ATP6V1G1,
PVRIG, RPSA, UBE2L6, ADD3, BRD2, CCT2, DDX39A, NHERF1, CD3E, ARRB2, LY6E, EIF3E, LOC652493, UQCR10, SEL1L3, IGL, RPL23A, GHITM, CCL4, MARCKS, PPA1, ANXA6, PKM, SET, TUBB4B,
HMGB2, GAPDH, GSTT1, SATB1, RPL12, SNRPG, ITK, PRMT1, IDI1, OGFRL1, IGLC7, NPM1, POLR2J, PABPC1, SRGN, GZMH, CD8B, UBE2S, LBH, IFITM1, ATF3, MSN, SRSF3, PTPRO, CYAT1,
GNLY, PRF1, CD79A, TMBIM4, HSP90AB1, NME1, RPS2, ATP5F1A, PSMB9, RPS27A, RASGRP1, YBX1, FBL, LDHB, CD48, GCH1, LPXN, SELL, PLEK, PSMA7, FNBP1, ICAM3, EIF4A1, IRF1, PAPSS1,
LTB, PCNA, RPLP1, CD8A, TXNIP, HINT1, EVI2A, RPL4, MTHFD2, PLAAT4, RPL10A, ODC1, RPL22, MZT2A, RABAC1, RPL18AP3, DNASE1L3, RYBP, DBI, MS4A1, CD83, PTPRCAP, PCBP1, TMA7, LCK,
CST7, GZMB, RPL7A, LOC100510495, JTB, UXT, NUCLEOLIN, HMGB1, IFITM2, IL2RG, PRG2, RPL36A, GZMA, OSTF1, TAGLN2, HMGN2, XCL2, CCL24, EIF3I, UBE2N, RPL32, PSMA6, CD3D, EEF1G, TXN,
NOP10, GLRX, CTNNB1, PTTG1, YPEL5, CXCL9, H2AZ1, RPL6, MAL, KLRK1, UBC, PTMA, MGST3, RPS20, H4C3, LAMP3, PSMA3, CD247, IL7R, CYP1B1, SRP14, GBP1, CEBPB, DUT, SRSF2,
COX8A, ID2, TAP1, PTPRC, PARK7, ADA2, PSME2, MYL12B, SNRPD2, RPL34

Gene list: Human dendriticcells(DCs) 20 years vs 77 years GSE58015 aging:187
Study: GSE58015
